Organism: Homo sapiens
Source: Enrichr library LINCS L1000 Chem Pert
Set type: genes differentially expressed after treatment with a drug or compound
Resource: https://clue.io/

Up-regulated or higher (41):
- PODNL1 (podocan like 1)
- DYRK1B (dual specificity tyrosine phosphorylation regulated kinase 1B)
- CD24 (CD24 molecule)
- GZMK (granzyme K)
- BCLAF1 (BCL2 associated transcription factor 1)
- DDX60 (DExD/H-box helicase 60)
- ADH5 (alcohol dehydrogenase 5 (class III), chi polypeptide)
- SLC5A6 (solute carrier family 5 member 6)
- CD4 (CD4 molecule)
- ELAVL2 (ELAV like RNA binding protein 2)
- GDF10 (growth differentiation factor 10)
- WWOX (WW domain containing oxidoreductase)
- UBE2C (ubiquitin conjugating enzyme E2 C)
- ASRGL1 (asparaginase and isoaspartyl peptidase 1)
- DAP (death associated protein)
- CEP72 (centrosomal protein 72)
- GUF1 (GTP binding elongation factor GUF1)
- ANP32A (acidic nuclear phosphoprotein 32 family member A)
- CDHR1 (cadherin related family member 1)
- CEP76 (centrosomal protein 76)
- MISP (mitotic spindle positioning)
- CPD (carboxypeptidase D)
- NRXN2 (neurexin 2)
- CARMIL1 (capping protein regulator and myosin 1 linker 1)
- ATP2C1 (ATPase secretory pathway Ca2+ transporting 1)
- HTR5A (5-hydroxytryptamine receptor 5A)
- ACTG1 (actin gamma 1)
- PTK2B (protein tyrosine kinase 2 beta)
- ARHGAP33 (Rho GTPase activating protein 33)
- ENC1 (ectodermal-neural cortex 1)
- APOE (apolipoprotein E)
- ERLIN1 (ER lipid raft associated 1)
- TP53BP1 (tumor protein p53 binding protein 1)
- HSD17B11 (hydroxysteroid 17-beta dehydrogenase 11)
- HTR3A (5-hydroxytryptamine receptor 3A)
- RBM15B (RNA binding motif protein 15B)
- RHOV (ras homolog family member V)
- PAX4 (paired box 4)
- AKR1B1 (aldo-keto reductase family 1 member B)
- NR1H2 (nuclear receptor subfamily 1 group H member 2)
- ZNF821 (zinc finger protein 821)

Down-regulated or lower (50):
ABCC6, ACTB, ADA, AFF1, AGGF1, AKR1C1, ARHGAP25, ARL3, ASB1, ATP8B4, BAD, CASP7, CCND2, CD86, CDC16, CDK10, CDKL5, CENPA, CES3, CHIC2, COA1, COL11A2, CRYZ, DAXX, DEGS1,
DLK2, DPY19L2P2, DR1, DUSP3, ECEL1, EGFR, EPB41L1, FBXW4P1, GP2, GRIK1, H2AC8, HROB, KRTAP9-9, LSR, LY75, MYL9, NENF, OXCT1, PSME2, SATB1, SERPINA6, STAT5B, TIMM17B, TOP2A, ZC2HC1C

Set: CPC006 HEPG2 6H-BRD-K28907958-11.1
